# Mirnas Mrnas Synovial Osteoarthritis GSE143514 1

Organism: Mus musculus
Source: Enrichr library RNAseq Automatic GEO Signatures Mouse
Set type: genes differentially expressed between conditions of a GEO RNA-seq study

Up-regulated or higher (250):
5730416F02Rik, Abca2, Abca3, Abcd1, Abhd15, Adamtsl2, Adamtsl3, Adcy7, Adgra3, Adgrg2, Ahnak, Aif1, Ak1, Akap7, Aldh1a1, Aldh1a3, Aldh2, Alox5, Angptl1, Angptl2, Ank, Ank3, Anxa4, Ap1b1, Aplp2,
Arhgef10l, Arhgef40, Arl4d, Arl6ip5, Arrb2, Arvcf, Asah1, Asap2, Atosb, Atp2a3, Atp6v0e2, Atp8b2, Atrn, B3gnt7, Baiap2, Bbln, Bbs2, Bloc1s1, Btk, C1qtnf3, Ca11, Calm2, Capg, Card11, Cbs,
Ccdc88b, Cd37, Cd9, Chst2, Clec3b, Clic5, Cntnap4, Copz2, Coro1b, Cp, Cpa3, Cryl1, Ctsa, Ctsh, Cxxc5, Cyb561d1, Cyb5r3, Cybb, Cyp21a1, Cyth4, Dab2, Dbp, Diaph1, Diras1, Dlx3,
Dnm1, Dock2, Dock3, Dok2, Ehbp1l1, Eln, Eml1, Eml6, Emp3, Enho, Eps8l2, Epyc, Errfi1, Ezr, F5, Fam241b, Fbp1, Fermt3, Ffar4, Fgd2, Fgf10, Fgfr1, Fgr, Fn1, Folr1,
Folr2, Frmd4b, Fxyd6, Fzd10, Fzd7, Gabra4, Gadd45g, Gba1, Gjb2, Gm11452, Gm12138, Gm20521, Gm37103, Gm45213, Gm5739, Gpbar1, Gprc5c, H2-DMa, H2-Eb1, Hbegf, Hck, Hexa, Hk3, Hpgds, Htra1,
Ids, Ighg1, Ighv5-9-1, Igsf8, Inpp5d, Irf5, Itgb8, Itgbl1, Itih4, Itm2b, Jph4, Kcnma1, Lfng, LHFP, Lpar5, Lrrc4c, Lrrc8d, Lta4h, Lyl1, Man2b2, Mapk7, Mapkapk3, Mef2a, Mfsd6, Morc4,
Mrc2, Mroh7, Mylip, Myo1f, Myo1g, Mypn, Naglu, Ncf1, Ncf2-rs, Ncf4, Nckap1l, Ndfip1, Ndnf, Neo1, Ngef, Nptn, Ntn4, Orai3, P2rx7, Pcdhgc5, Pcsk6, Pik3cb, Pla2g15, Plbd1, Plcb2,
Plec, Plekhg5, Ccn3, Plxna3, Ppp1cc, Prex1, Prg4, Prkcd, Prss36, Pstpip1, Ptpn6, Ptprc, Rab3il1, Renbp, Rgma, Rgs14, Rhbdf1, Rnaset2b, Rnf130, Rph3al, Ryr1, S100a4, S100a6, Scara3, Scn1b,
Sdk2, Selenok, Selp, Sema3a, Sema3b, Sema3e, Sfxn3, Sgca, Shank2, Siglec1, Slc17a7, Slc2a12, Slc37a2, Slc45a1, Slc6a6, Slc7a7, Slc9d1, Smdt1, Sorbs2, Sorbs3, Spi1, Ssc5d, Sun2, Syne1, Syt12,
Tbc1d2, Tecr, Tgfb2, Thbs4, Tiam1, Timp2, Timp3, Tm6sf1, Tmeff2, Tmem126b, Tnfsf12, Tnxa, Tnxb, Togaram2, Tppp3, Tssk3, Ttc7, Unc93b1, Vamp8, Wdfy4, Wdr45b, Zdbf2, Zfp85, Zmiz1, Zswim6

Down-regulated or lower (250):
Tspan2, Jun, Tra2b, Map4k4, Vegfa, Spry1, Wfs1, Thop1, Eif4ebp1, Pcdh17, Gm14681, Bcl6b, Grip1, Gm7206, Lamb1, Mrps7, Gm17060, Csnk2a1-ps3, Fez1, Rad51d, Trmt9b, Mdk, Cbx3, Smad1, Wdr86,
Npm1, Pank1, Pcsk1, Emilin1, Glis3, Ago3, Scarf2, Ccn1, Zfp369, C1qtnf6, Dkc1, Sema6b, Tmem132a, Gm4613, Gpat2, Rpl36-ps2, Rbm28, Nle1, Rpl35-ps1, Akt1s1, Fam43a, Lamc2, Ppp2r1b, Ybx3, Fkrp,
Gm7278, Nat14, Sfrp4, Mkln1, Cd300lg, Pate1, Ranbp1, Ftsj1, Adam12, Mmab, Chaf1a, Zfp579, Stk32b, Pdzrn3, Gm15421, Egr1, Hspd1, Rps10, Abi2, Gm16409, Fosl1, Ptp4a2, Rps12l1, Hapln3, Cldn5,
Cxcl1, Cspg5, Abcf2, RP23-144N15.3, Ier2, Zfp36l1, Nap1l1, Plk2, Myc, Notch4, Ubfd1, Ets1, Nampt, Dnaja1, Btg1, Gm37116, Rpl10a-ps1, Gprc5b, Tlnrd1, Socs3, Insr, Rpl36a, Sox4, Grap, Traf3ip2,
H2aj, Ppp2r2a, Gm14723, Rhob, Gm15568, Hlx, Tnpo1, Gm14034, Kcnn3, Rpl10a-ps2, Lrrc58, Ak4, Gm15604, Gm14776, Hmgn2-ps, Dusp5, Dgat2, Slc26a10, Gm11877, H2ac19, Gm29610, Pex13, Srpk1, Tnfaip6, Gm8709,
Vmp1, Xpnpep3, Ppif, Traf4, Rps13, Srsf7, Mpp3, Gm14292, Defb42, Klf6, Gm15823, Grik5, Grik3, Ddit4, Rnf152, Naa15, Pced1a, Uhrf2, Gm15495, Il10rb, N4bp3, Impdh2, Dcun1d3, Gclm, Rgs9,
Wdr62, Inpp5f, Cadm3, Prmt5, Rpl3, Sytl4, Slc25a19, Gm32858, Igf1r, Lipe, Pramel7, Afap1l1, Fnbp1l, Agap1, Abhd5, Zfp326, Pprc1, Arhgef33, Rnd3, Ecscr, Pdk4, Eif2s2, Clic6, Pdgfrl, Csrnp1,
Gm12608, Lsm12, Magohb, Adam19, Junb, B4galt3, Sox7, Pim1, Zdhhc13, Amph, Stxbp1, Gphn, Alg8, Lama4, Sorbs1, Ccdc71l, Sh3bgr, Eif4a1, Bace2, Hells, Mycn, Tdp1, Inhbb, Srsf3, Psmd11,
Cebpd, Kif18b, Myo1b, Fzd3, Socs1, Usp35, Plin2, Wdhd1, Snrnp40, Stc1, Cdkn1a, Fkbp4, Ints7, Rpl14-ps1, Rpl19, Pde6a, Rpl8, Gm6204, Nucleolin, Pold3, Gm7816, Ubald2, Sdhaf3, Fhl3, Serpine2,
Igf2, Zbtb44, Fosl2, Eif3j2, Rnf144a, Phb2, Dll4, Set, Phlda1, Uck2, Serpine1, Ell2, Lrrc71, Gm15074, Ca12, Gm15427, Gsc, Mcts1, Nbeal1, Sod2, Ccdc34, Rpl29-ps1, Plin1, Srcin1, Runx2

Study: GSE143514
